Organism: Homo sapiens
Source: Harmonizome dataset Tahoe Therapeutics Tahoe 100M Perturbation Atlas
Set type: drug perturbation
Association: gene-drug perturbation associations by differential expression of gene following drug perturbation
Measurement: gene expression by RNA-seq

Increased expression (100):
PLIN2, HSP90AB1, AKAP12, HSP90AA1, TF, DDIT4, HSPD1, PLOD2, CCL20, APOA2, PABPC1, HNRNPA1, SPTBN1, RPL3, HIVEP2, NPM1, ERRFI1, TNFAIP3, SESTD1, RPS6, DSPP, VEGFA, ZFAND3, HNRNPR, HSP90B1,
GBE1, GOLGA4, NAP1L1, MAP4K3, CSDE1, RPS3, SQSTM1, ARHGAP26, PCBP2, GMDS, EPS8, KIF5B, GALNT2, ENO1, ANXA5, EIF4B, EIF4G2, TXNRD1, DIAPH1, EIF3A, INSIG2, PPP2R2A, SET, SRRM1, UBA6,
CCNL1, RPL11, PDIA6, ITGAV, JAG1, LARGE1, LDHA, P4HA1, HNRNPU, FABP1, APLP2, AFDN, GOLGB1, DLC1, ARL5B, ACSL5, NGLY1, FMNL2, DNAJC5, CRIM1, CTNNA1, HNRNPDL, KTN1, EEF2, FNBP1L,
OSBPL9, CCNY, EPB41L2, BNIP3L, SLC20A1, BZW1, IPO5, UBE2H, TLE4, PICALM, RB1CC1, IPO7, PLA2G2A, RLF, TCP1, RPL7, CLTC, LCOR, ITGA6, IGF2BP2, ID2, RPL26, HSPA8, PDIA3, RSRC2

Decreased expression (100):
APOB, PLCB1, FN1, NKD1, MT2A, C3, TIMP1, GPC3, IGF2, TM4SF1, ITPR2, EHBP1, MAML2, FRMD5, LRMDA, VPS54, ACSL4, TPT1, DOCK4, SOX5, ELL2, NPAS2, ABTB3, EML4, ACTN4,
SVIL, ROBO1, SERPINA3, RALGAPA2, ZBTB20, SNTB1, RRBP1, ITGA2, UBE2D2, IGF1R, TMSB10, ZFHX3, KIAA1217, MBNL3, MDM2, NCOA7, TGFBI, SLC6A14, DNAH17, FARP1, PTCHD4, A2M, VCL, EGR1, ATP1B1,
DHRS3, FAM135A, MRTFA, PEG10, LOC112694756, TFPI, GAPDH, TNFSF14, BMPR2, STAT1, PDGFB, GNB1, FOXP1, FBF1, SDC4, RPL35A, SERPINA1, SRGAP1, MALT1, ITGA1, TMEM123, ROCK2, ITGB5, ARL5A, ANKRD1,
BCL2L1, MBD5, IMMP2L, RNF213, H1-0, CHST15, ITIH2, MAN1A1, TBCK, RPL37A, BPTF, CTSB, UBASH3B, RPLP2, ATXN1, TANC1, TGFBR2, CNKSR3, ERO1A, PKP4, HS2ST1, ARID3A, TAS2R14, DCBLD2, CFB

Set: Rosiglitazone_HepG2/C3A
Rosiglitazone perturbation in HepG2/C3A cell line (Tahoe Therapeutics)
